# CPC006 SW948 6H-BRD-K28907958-11.1

Organism: Homo sapiens
Source: Enrichr library LINCS L1000 Chem Pert
Set type: genes differentially expressed after treatment with a drug or compound
Resource: https://clue.io/

Up-regulated or higher (133):
- CXXC1 (CXXC finger protein 1)
- ABCA5 (ATP binding cassette subfamily A member 5)
- PDHX (pyruvate dehydrogenase complex component X)
- DMWD (DM1 locus, WD repeat containing)
- TGFB1I1 (transforming growth factor beta 1 induced transcript 1)
- PPAN (peter pan homolog)
- ITPR2 (inositol 1,4,5-trisphosphate receptor type 2)
- MAP2K2 (mitogen-activated protein kinase kinase 2)
- DOCK6 (dedicator of cytokinesis 6)
- SYNRG (synergin gamma)
- NBR1 (NBR1 autophagy cargo receptor)
- TRAM2 (translocation associated membrane protein 2)
- EID1 (EP300 interacting inhibitor of differentiation 1)
- NEU2 (neuraminidase 2)
- PTPRC (protein tyrosine phosphatase receptor type C)
- PHKB (phosphorylase kinase regulatory subunit beta)
- HSP90B1 (heat shock protein 90 beta family member 1)
- EHD2 (EH domain containing 2)
- APBA1 (amyloid beta precursor protein binding family A member 1)
- MEIS3P1 (Meis homeobox 3 pseudogene 1)
- RGS9 (regulator of G protein signaling 9)
- DNMT3L (DNA methyltransferase 3 like)
- MTMR7 (myotubularin related protein 7)
- HUNK (hormonally up-regulated Neu-associated kinase)
- GRM4 (glutamate metabotropic receptor 4)
- IL17RC (interleukin 17 receptor C)
- MAN2B1 (mannosidase alpha class 2B member 1)
- BIRC3 (baculoviral IAP repeat containing 3)
- HSPG2 (heparan sulfate proteoglycan 2)
- DDX28 (DEAD-box helicase 28)
- MYO10 (myosin X)
- UBE2C (ubiquitin conjugating enzyme E2 C)
- CPA2 (carboxypeptidase A2)
- EDA2R (ectodysplasin A2 receptor)
- EMC7 (ER membrane protein complex subunit 7)
- NCR3 (natural cytotoxicity triggering receptor 3)
- AKR1C2 (aldo-keto reductase family 1 member C2)
- LOXL2 (lysyl oxidase like 2)
- NEUROG3 (neurogenin 3)
- ITGA2B (integrin subunit alpha 2b)
- KNL1 (kinetochore scaffold 1)
- CNOT3 (CCR4-NOT transcription complex subunit 3)
- GATM (glycine amidinotransferase)
- CLEC16A (C-type lectin domain containing 16A)
- ADD3 (adducin 3)
- DNAI2 (dynein axonemal intermediate chain 2)
- DICER1 (dicer 1, ribonuclease III)
- RFC5 (replication factor C subunit 5)
- HSPA8 (heat shock protein family A (Hsp70) member 8)
- LETM1 (leucine zipper and EF-hand containing transmembrane protein 1)
- PDIA6 (protein disulfide isomerase family A member 6)
- PRKD3 (protein kinase D3)
- POLG2 (DNA polymerase gamma 2, accessory subunit)
- FOXF1 (forkhead box F1)
- WNT7A (Wnt family member 7A)
- TM4SF1 (transmembrane 4 L six family member 1)
- TRIM13 (tripartite motif containing 13)
- GJB3 (gap junction protein beta 3)
- CASP1 (caspase 1)
- APOE (apolipoprotein E)
- CEP72 (centrosomal protein 72)
- IFI44L (interferon induced protein 44 like)
- IL27RA (interleukin 27 receptor subunit alpha)
- NABP1 (nucleic acid binding protein 1)
- ZSCAN32 (zinc finger and SCAN domain containing 32)
- EIF4B (eukaryotic translation initiation factor 4B)
- LINC00472 (long independently transcribed non-coding RNA 472)
- OPRM1 (opioid receptor mu 1)
- CFH (complement factor H)
- ITGA8 (integrin subunit alpha 8)
- KIF18B (kinesin family member 18B)
- COX7C (cytochrome c oxidase subunit 7C)
- NRXN2 (neurexin 2)
- BMP10 (bone morphogenetic protein 10)
- HBB (hemoglobin subunit beta)
- L1CAM (L1 cell adhesion molecule)
- IGFBP1 (insulin like growth factor binding protein 1)
- MELK (maternal embryonic leucine zipper kinase)
- FOXC2 (forkhead box C2)
- RRAGA (Ras related GTP binding A)
- RAB2A (RAB2A, member RAS oncogene family)
- ATP6V0E1 (ATPase H+ transporting V0 subunit e1)
- ADH5 (alcohol dehydrogenase 5 (class III), chi polypeptide)
- EPS8L1 (EPS8 signaling adaptor L1)
- ALOX5AP (arachidonate 5-lipoxygenase activating protein)
- UTP14A (UTP14A small subunit processome component)
- TFPI (tissue factor pathway inhibitor)
- PATJ (PATJ crumbs cell polarity complex component)
- TAF1D (TATA-box binding protein associated factor, RNA polymerase I subunit D)
- PRPSAP2 (phosphoribosyl pyrophosphate synthetase associated protein 2)
- TAOK2 (TAO kinase 2)
- CLDN7 (claudin 7)
- KDM4A (lysine demethylase 4A)
- COQ6 (coenzyme Q6, monooxygenase)
- ACTL7A (actin like 7A)
- ARID5B (AT-rich interaction domain 5B)
- AAK1 (AP2 associated kinase 1)
- AK2 (adenylate kinase 2)
- WASHC3 (WASH complex subunit 3)
- WSB2 (WD repeat and SOCS box containing 2)
- DDX31 (DEAD-box helicase 31)
- HHLA1 (HHLA1 neighbor of OC90)
- IGFBP2 (insulin like growth factor binding protein 2)
- NPY (neuropeptide Y)
- LMO4 (LIM domain only 4)
- APEH (acylaminoacyl-peptide hydrolase)
- NRG1 (neuregulin 1)
- SH3BP5 (SH3 domain binding protein 5)
- FAM131B (family with sequence similarity 131 member B)
- KDM4B (lysine demethylase 4B)
- DNTTIP2 (deoxynucleotidyltransferase terminal interacting protein 2)
- CARMIL1 (capping protein regulator and myosin 1 linker 1)
- SLC14A2 (solute carrier family 14 member 2)
- TCF20 (transcription factor 20)
- CTBS (chitobiase)
- LILRA2 (leukocyte immunoglobulin like receptor A2)
- NSDHL (NAD(P) dependent 3-beta-hydroxysteroid dehydrogenase NSDHL)
- MT1G (metallothionein 1G)
- PHC1 (polyhomeotic homolog 1)
- ARFIP1 (ARF interacting protein 1)
- HUS1 (HUS1 checkpoint clamp component)
- COPZ2 (coat protein complex I subunit zeta 2)
- KCNJ12 (potassium inwardly rectifying channel subfamily J member 12)
- EDA (ectodysplasin A)
- KDM3A (lysine demethylase 3A)
- EDEM2 (ER degradation enhancing alpha-mannosidase like protein 2)
- KRR1 (KRR1 small subunit processome component)
- COCH (cochlin)
- KATNA1 (katanin catalytic subunit A1)
- MSX1 (msh homeobox 1)
- EPS15 (epidermal growth factor receptor pathway substrate 15)
- OR1D2 (olfactory receptor family 1 subfamily D member 2)
- NOX4 (NADPH oxidase 4)

Down-regulated or lower (84):
ABHD2, ABHD3, ACAT1, ACOT7, ACTR5, ADGRB3, ADM, AMDHD2, ANPEP, APBB2, AQP9, ARL4C, ARMH3, ATP6V0A2, ATP6V1D, AURKA, BACE2, BAMBI, BEND5, BMP1, CACNB1, CBX8, CCDC15, CCDC33, CCDC40,
CCL5, CD46, CDKN1A, CDKN2A, CHKA, CLDN18, CLIP1, CNTNAP1, COG7, COLGALT2, CPOX, CROCCP3, CRYBB2P1, CRYZ, CSF2RA, CSGALNACT2, CTSE, CUL3, DAXX, DBR1, DCAF15, DDR2, EIF1AX, ESRRA, ESRRG,
ETF1, ETS2, EXOC6B, FAM114A2, FBN2, FBRS, GABRR2, GGA1, GMDS, GNL3L, GOLPH3L, GRIN1, GTSE1, HNRNPL, IKBKB, IQGAP1, KDSR, KIAA0319L, LINC01565, LSR, MAMLD1, NIPSNAP1, NOC2L, POP4, PPIL2,
RPAP1, SCP2, SMNDC1, SOCS2, SPAG7, STAT3, TSPAN6, VAV3, XBP1
